CRCGN017_MCF10A.WT.HP_24H:A10
Homo sapiens, Harmonizome dataset Carcinogenome Chemical Perturbation Carcinogenicity Signatures

2,3',4,4'-tetrachloro-1,1'-biphenyl 102.01 um perturbation at 24 h in MCF10A.WT.HP (Carcinogenome)

Set type: small molecule perturbation
Association: gene-small molecule perturbation associations by differential expression of gene following small molecule perturbation
Measurement: gene expression by L1000 assay

Increased expression (24):
- CCDC92 (coiled-coil domain containing 92)
- ABHD6 (abhydrolase domain containing 6, acylglycerol lipase)
- FKBP14 (FKBP prolyl isomerase 14)
- SPAG4 (sperm associated antigen 4)
- COL11A1 (collagen type XI alpha 1 chain)
- ID2 (inhibitor of DNA binding 2)
- USP7 (ubiquitin specific peptidase 7)
- OLFML2B (olfactomedin like 2B)
- WIF1 (Wnt inhibitory factor 1)
- ACAA1 (acetyl-CoA acyltransferase 1)
- TIAM1 (TIAM Rac1 associated GEF 1)
- PRRX1 (paired related homeobox 1)
- NAP1L3 (nucleosome assembly protein 1 like 3)
- TENM3 (teneurin transmembrane protein 3)
- RIOX1 (ribosomal oxygenase 1)
- ECD (ecdysoneless cell cycle regulator)
- ID1 (inhibitor of DNA binding 1)
- RGS18 (regulator of G protein signaling 18)
- URGCP (upregulator of cell proliferation)
- PUS1 (pseudouridine synthase 1)
- CADM1 (cell adhesion molecule 1)
- CCL21 (C-C motif chemokine ligand 21)
- FMOD (fibromodulin)
- VPREB3 (V-set pre-B cell surrogate light chain 3)

Decreased expression (26):
- UFM1 (ubiquitin fold modifier 1)
- PRPF4 (pre-mRNA splicing tri-snRNP complex factor PRPF4)
- TCTA (T cell leukemia translocation altered)
- ARPP19 (cAMP regulated phosphoprotein 19)
- MBOAT7 (membrane bound acylglycerophosphatidylinositol O-acyltransferase MBOAT7)
- BAD (BCL2 associated agonist of cell death)
- NGRN (neugrin, neurite outgrowth associated)
- GOLGA1 (golgin A1)
- STAT1 (signal transducer and activator of transcription 1)
- KLF7 (KLF transcription factor 7)
- BSPRY (B-box and SPRY domain containing)
- UBAP1 (ubiquitin associated protein 1)
- POLE3 (DNA polymerase epsilon 3, accessory subunit)
- GADD45B (growth arrest and DNA damage inducible beta)
- CRIPT (CXXC repeat containing interactor of PDZ3 domain)
- PLGRKT (plasminogen receptor with a C-terminal lysine)
- TSTD2 (thiosulfate sulfurtransferase like domain containing 2)
- CHMP5 (charged multivesicular body protein 5)
- ABITRAM (actin binding transcription modulator)
- RALGDS (ral guanine nucleotide dissociation stimulator)
- HSDL2 (hydroxysteroid dehydrogenase like 2)
- TZMP1 (transition zone microprotein 1)
- SLC9A8 (solute carrier family 9 member A8)
- WHR1 (winged helix repair factor 1)
- UQCR10 (ubiquinol-cytochrome c reductase, complex III subunit X)
- NAA35 (N-alpha-acetyltransferase 35, NatC auxiliary subunit)
